Organism: Homo sapiens
Source: Enrichr library LINCS L1000 Chem Pert
Set type: genes differentially expressed after treatment with a drug or compound
Resource: https://clue.io/

Up-regulated or higher (102):
- ACTR1A (actin related protein 1A)
- ADCYAP1 (adenylate cyclase activating polypeptide 1)
- AGO2 (argonaute RISC catalytic component 2)
- ANKRA2 (ankyrin repeat family A member 2)
- ANXA11 (annexin A11)
- APEH (acylaminoacyl-peptide hydrolase)
- APOA1 (apolipoprotein A1)
- ARHGAP26 (Rho GTPase activating protein 26)
- ARID5B (AT-rich interaction domain 5B)
- ARVCF (ARVCF delta catenin family member)
- ATF1 (activating transcription factor 1)
- ATN1 (atrophin 1)
- B4GALNT1 (beta-1,4-N-acetyl-galactosaminyltransferase 1)
- BNIP3L (BCL2 interacting protein 3 like)
- C11orf71 (chromosome 11 open reading frame 71)
- C6orf62 (chromosome 6 open reading frame 62)
- CA4 (carbonic anhydrase 4)
- CACNA1D (calcium voltage-gated channel subunit alpha1 D)
- CARTPT (CART prepropeptide)
- CCDC59 (coiled-coil domain containing 59)
- CCKBR (cholecystokinin B receptor)
- CCN2 (cellular communication network factor 2)
- CCT8L2 (chaperonin containing TCP1 subunit 8 like 2)
- CCZ1 (CCZ1 vacuolar protein trafficking and biogenesis associated)
- CD84 (CD84 molecule)
- CDC20 (cell division cycle 20)
- CDK13 (cyclin dependent kinase 13)
- CDK18 (cyclin dependent kinase 18)
- CENPS (centromere protein S)
- CFH (complement factor H)
- CHD8 (chromodomain helicase DNA binding protein 8)
- CLBA1 (clathrin binding box of aftiphilin containing 1)
- COMT (catechol-O-methyltransferase)
- COPZ2 (coat protein complex I subunit zeta 2)
- CRB1 (crumbs cell polarity complex component 1)
- CTSB (cathepsin B)
- CYP2A7 (cytochrome P450 family 2 subfamily A member 7)
- DDX31 (DEAD-box helicase 31)
- DDX52 (DExD-box helicase 52)
- DHRS12 (dehydrogenase/reductase 12)
- DHRS7 (dehydrogenase/reductase 7)
- DMTN (dematin actin binding protein)
- DNTTIP2 (deoxynucleotidyltransferase terminal interacting protein 2)
- DPM2 (dolichyl-phosphate mannosyltransferase subunit 2, regulatory)
- DPT (dermatopontin)
- DUSP7 (dual specificity phosphatase 7)
- EIF1AX (eukaryotic translation initiation factor 1A X-linked)
- ETF1 (eukaryotic translation termination factor 1)
- FBXL12 (F-box and leucine rich repeat protein 12)
- FKSG49 (hepatocellular carcinoma-associated antigen HCA25b)
- FUT6 (fucosyltransferase 6)
- GABBR2 (gamma-aminobutyric acid type B receptor subunit 2)
- GIPC1 (GIPC PDZ domain containing family member 1)
- GNAI3 (G protein subunit alpha i3)
- GTF2H2B (general transcription factor IIH subunit 2B (pseudogene))
- GUF1 (GTP binding elongation factor GUF1)
- GYS1 (glycogen synthase 1)
- H2BC8 (H2B clustered histone 8)
- HDAC6 (histone deacetylase 6)
- HOMER2 (homer scaffold protein 2)
- HYMAI (hydatidiform mole associated and imprinted)
- IGFBP1 (insulin like growth factor binding protein 1)
- JPT2 (Jupiter microtubule associated homolog 2)
- KCNJ12 (potassium inwardly rectifying channel subfamily J member 12)
- KIF5B (kinesin family member 5B)
- KRT5 (keratin 5)
- L1CAM (L1 cell adhesion molecule)
- LAMB1 (laminin subunit beta 1)
- MBD3 (methyl-CpG binding domain protein 3)
- MPC2 (mitochondrial pyruvate carrier 2)
- MYDGF (myeloid derived growth factor)
- NALF2 (NALCN channel auxiliary factor 2)
- NRXN2 (neurexin 2)
- NT5C (5', 3'-nucleotidase, cytosolic)
- NTRK2 (neurotrophic receptor tyrosine kinase 2)
- P2RY14 (purinergic receptor P2Y14)
- PAGR1 (PAXIP1 associated glutamate rich protein 1)
- PATJ (PATJ crumbs cell polarity complex component)
- PLPBP (pyridoxal phosphate binding protein)
- POU3F2 (POU class 3 homeobox 2)
- PPP1CA (protein phosphatase 1 catalytic subunit alpha)
- PRCP (prolylcarboxypeptidase)
- PRPF18 (pre-mRNA processing factor 18)
- PSMD10 (proteasome 26S subunit, non-ATPase 10)
- PTPN6 (protein tyrosine phosphatase non-receptor type 6)
- PTPRK (protein tyrosine phosphatase receptor type K)
- SHB (SH2 domain containing adaptor protein B)
- SNHG32 (small nucleolar RNA host gene 32)
- ST3GAL5 (ST3 beta-galactoside alpha-2,3-sialyltransferase 5)
- STX1A (syntaxin 1A)
- SYK (spleen associated tyrosine kinase)
- TAPBPL (TAP binding protein like)
- TBC1D1 (TBC1 domain family member 1)
- TIMELESS (timeless circadian regulator)
- TMED10 (transmembrane p24 trafficking protein 10)
- TRIM13 (tripartite motif containing 13)
- UBQLN2 (ubiquilin 2)
- XPO7 (exportin 7)
- ZNF287 (zinc finger protein 287)
- ZWILCH (zwilch kinetochore protein)
- ZXDB (zinc finger X-linked duplicated B)
- ZXDC (ZXD family zinc finger C)

Down-regulated or lower (118):
ACTN2, ACVR1, ADAM28, ADCY2, ADK, ADO, AGK, ALDH7A1, ANGPT2, ANK3, ANXA11, APBB2, APLP2, ARFIP2, ARHGAP1, ARHGAP28, ARHGAP33, ARHGEF12, ARID4B, ARID5A, ATP5MJ, BCL2L10, BPESC1, BRAP, C1orf35,
CALB2, CAMSAP2, CAPN1, CASP10, CCND2, CD68, CENPC, CENPE, CEP135, CES1, CHST5, CLCN3, COG7, COIL, COL1A1, COMT, CSF1, CSNK1E, CTLA4, CTSE, CTSG, CTTN, CX3CR1, CYP1B1, DAXX,
DEFB1, DPYD, DRAM1, EBNA1BP2, EGFR, EGR1, EID1, EIF5A, ELP3, ETFB, FERMT2, FOXF1, FTSJ1, GABRR2, GHRHR, GNB3, GPATCH3, GPER1, GRN, HCG4B, HTATSF1, ICMT, IDS, IGHM, IKBKE,
KCNJ5, KIF15, LGI2, LGR4, LOC100499177, LSR, MACF1, MBNL1, MLNR, NABP2, NOP14-AS1, NPEPL1, NUP62, ODR4, OTOF, P4HA2, PKLR, PPP2R5E, PRB1, PRKCI, PRR15L, PRR16, QTGAL, QTMAN, RBM48,
RBMS1, REEP4, RITA1, RPA1, RREB1, SKIC2, SMARCC1, SMNDC1, SOX11, STAT5B, SUPT20H, TARBP1, TFDP1, TSLIG2, TXLNA, VAT1, VPS28, XBP1

Gene list: CPC006 PL21 6H-BRD-A36630025-0.35
